# Genes Down-Regulated In HD Grade 3 Markers In Human Caudate Nucleus (HG-U133A) GSE3790

Organism: Mus musculus
Source: Enrichr library HDSigDB Mouse 2021
Set type: gene signatures collected for Huntington's disease research
Resource: https://www.hdinhd.org/

Genes (852):
Aak1, Aasdhppt, Abcb9, Abcc5, Abhd17a, Abr, Ache, Acot7, Acsl6, Actl6b, Actn1, Actn2, Actr10, Actr3b, Adam23, Adamts3, Adarb1, Adcy1, Adcy3, Adcy9, Add2, Adgrb2, Adgrb3, Adgrl1, Adora2a,
Adra2c, Agap2, Ak5, Akap11, Akap5, Ambn, Ampd2, Amph, Angel2, Ank2, Ano3, Anxa6, Ap1g2, Ap1s1, Ap3b2, Aplp1, App, Arf3, Arg2, Arhgap32, Arhgap33, Arhgap44, Arhgdia, Arhgdig, Arhgef17,
Arhgef2, Arhgef4, Arhgef9, Arpc3, Arpp19, Arpp21, Asap2, Asic2, Astn1, Atp13a2, Atp1a1, Atp1a3, Atp2a2, Atp2b1, Atp2b2, Atp2b3, Atp6v0a1, Atp6v0c, Atp6v1a, Atp6v1g2, Atp6v1h, Atp8a1, Atp8a2, Atrnl1, Atxn1,
B3galnt1, B3gnt2, B4galnt1, B4galt6, B4gat1, Baiap2, Bap1, Basp1, Bcl11a, Bcl11b, Bcl7a, Bcr, Begain, Bex1, Bex6, Blcap, Brinp1, Brsk2, Bscl2, Bsn, Bspry, Btbd2, Btbd8, Bzw2, C2cd2l,
Cabp1, Cacna1a, Cacna1d, Cacna1h, Cacna1i, Cacna2d2, Cacna2d3, Cacnb2, Cacnb3, Cacnb4, Cacng3, Cacng4, Calb1, Calm1, Calm2, Calm3, Caly, Camk1, Camk1d, Camk1g, Camk2a, Camk2b, Camk2n1, Camkk2, Camkv,
Camsap1, Camta1, Camta2, Cap2, Cbfa2t3, Cbx6, Ccdc106, Ccdc47, Ccdc85b, Ccdc88c, Ccng2, Cd200, Cdc50a, Cdh12, Cdh18, Cdh6, Cdh7, Cdhr1, Cdk14, Cdk17, Cdk5, Cdk5r1, Cdk5r2, Cdkn2d, Cdr1,
Cdr2, Celf3, Celsr3, Cend1, Cep170b, Cgref1, Chd3, Chgb, Chl1, Chmp3, Chn1, Chrm3, Chst15, Chst2, Cisd1, Cit, Clasp2, Clcn4, Clip3, Clptm1, Clstn3, Cnksr2, Cnnm1, Cnr1, Coch,
Coro2b, Crmp1, Crtc1, Crym, Csdc2, Cspg5, Csrnp3, Ctbp1, Cx3cl1, Cxcl14, Cyfip2, Cyld, Cyp46a1, Cyria, Dach1, Dbn1, Dbp, Dclk1, Dcph1, Dctn1, Dcx, Ddn, Ddo, Ddx54, Deaf1,
Dennd1b, Dexi, Dgkb, Dgki, Dgkz, Dhrs11, Diaph2, Diras2, Dkk3, Dlc1, Dlg2, Dlg3, Dlg4, Dlgap2, Dlgap4, Dll3, Dmtn, Dmxl2, Dnajc12, Dnm1, Dnm1l, Dnm3, Dock3, Dock4, Dpf1,
Dpp6, Dpysl4, Drd1, Drd2, Dusp14, Dusp8, Dync1i1, Ece2, Ecpas, Eef1a2, Efna3, Efnb3, Egr3, Egr4, Ehmt2, Elapor1, Elk1, Elmo1, Elovl4, Eml1, Enc1, Eno2, Entpd3, Entpd6, Epb41l1,
Epcam, Ephb1, Ephb6, Etv1, Evl, Extl2, Eya1, F12, Fabp6, Faim2, Fam117a, Fam131b, Fam149a, Fam171a1, Fam216a, Fam234b, Fam3c, Far2, Fasn, Fbxl18, Fbxo3, Fbxo34, Fbxo41, Fgf12, Fgf13,
Fgf14, Fgf9, Fgfr3, Fig4, Fkbp11, Fkbp1a, Fkbp1b, Fkbp8, Fnbp1l, Focad, Foxp1, Frmpd4, Fry, Fxyd7, G3bp2, Gabarapl1, Gabbr1, Gabra1, Gabra2, Gabra4, Gabra5, Gabrb3, Gabrd, Gabrg2, Gad1,
Gad2, Gap43, Gas7, Gcc2, Gde1, Gfod1, Ghitm, Glrb, Gls, Gls2, Glul, Gnal, Gnao1, Gnb5, Gng3, Gng4, Gng7, Gnptab, Golga2, Got1, Gp1bb, Gpc1, Gpc5, Gpr6, Gpr88,
Gprasp1, Gria1, Gria2, Gria3, Grik2, Grik5, Grin1, Grm1, Grm3, Grm5, Guca1a, Gucy1a1, Gucy1b1, Gulp1, Hcfc1r1, Hcn2, Hectd4, Hey1, Hic2, Hira, Hivep2, Hlf, Hmces, Hmgcr, Homer1,
Hpca, Hpcal4, Hras, Hrh3, Hs2st1, Hspa12a, Hspa13, Hspbp1, Hsph1, Htr2c, Htr4, Hyou1, Icam5, Ids, Il17ra, Ina, Inhba, Inpp4a, Inpp5a, Inpp5f, Insm1, Ipcef1, Iqsec1, Iqsec3, Itfg1,
Itgb1bp1, Itpka, Itpr1, Jcad, Jph3, Kalrn, Katnb1, Kcna4, Kcnab1, Kcnab2, Kcnb1, Kcnd2, Kcnd3, Kcnf1, Kcnh2, Kcnip1, Kcnip2, Kcnj4, Kcnk1, Kcnk2, Kcnq2, Kcnv1, Kctd13, Khdrbs2, Kif3b,
Kif3c, Kif5a, Kif5c, Kl, Klc1, Klc2, Klf5, Klhdc3, Klhl2, L1cam, Lamp5, Large1, Ldb2, Ldlrad4, Lin7b, Lmo3, Lmo7, Lpcat4, Lpl, Lrp12, Lrp3, Lrpap1, Lrrc49, Lrrc8b, Lrrn3,
Lrrtm2, Lyrm9, Lzts1, Lzts3, Mad1l1, Magel2, Map1a, Map1s, Map2, Map2k1, Map2k4, Map3k9, Mapk1, Mapk8ip1, Mapk8ip2, Mapk8ip3, Mapkap1, Mapre3, Mark4, Mast3, Mctp1, Mdh1, Mdh2, Me1, Me3,
Meg3, Meis2, Mfsd2b, Mgat3, Mia3, Mkrn1, Mlf2, Mllt11, Mmd, Mme, Mmp17, Mn1, Moap1, Mppe1, Mpped2, Mrtfb, Msh2, Msl1, Mthfd1, Mxra7, Myh10, Myl6b, Myt1l, Nagpa, Nanog,
Nap1l2, Nap1l3, Nbea, Ncan, Ncdn, Ncs1, Ndn, Ndrg3, Ndrg4, Ndst3, Necab2, Necap1, Nedd4l, Nefh, Nefl, Nefm, Neto2, Nipsnap1, Nlgn1, Nmnat2, Nnat, Nomo1, Npas2, Nptn, Nptx1,
Npy1r, Npy5r, Nrgn, Nrip3, Nrxn1, Nrxn2, Nrxn3, Nsf, Nsg1, Nsg2, Ntrk3, Nudt10, Ogdh, Ogdhl, Ola1, Olfm1, Opa1, Opcml, Oprk1, Osbpl8, Oxct1, P2rx5, Pafah1b1, Paip1, Pak3,
Pak5, Pak6, Palm, Pam, Pask, Pbx3, Pcdh11x, Pcdh8, Pcdha1, Pcdha10, Pcdha11, Pcdha2, Pcdha3, Pcdha4b, Pcdha5, Pcdha6, Pcdha7, Pcdha8, Pcdha9, Pcdhac1, Pcdhac2, Pcdhga10, Pcdhga11, Pcdhga12, Pcdhga3,
Pcdhga5, Pcdhga6, Pclo, Pcmt1, Pcnt, Pcp4, Pcsk1, Pcsk1n, Pcsk2, Pde10a, Pde1b, Pde2a, Pde8b, Pdlim7, Pdp1, Pdpk1, Pdxk, Pdyn, Pdzd2, Peg10, Peg3, Peli1, Penk, Pex11b, Pgap4,
Pgbd5, Phactr1, Phf24, Phlda1, Phyhip, Pi4ka, Pik3cb, Pin1rt1, Pja1, Pkp4, Plcb1, Plcl2, Pld3, Plekhb2, Plk2, Plppr1, Plppr2, Plppr4, Pms2, Pnma2, Ppfia4, Ppp1r16b, Ppp1r1a, Ppp1r7, Ppp2r1a,
Ppp2r2b, Ppp2r5b, Ppp3ca, Ppp3cb, Ppp3r1, Prdm2, Prepl, Prkacb, Prkag2, Prkar1b, Prkar2b, Prkcb, Prkcd, Prkcg, Prkch, Prkcz, Prmt8, Prr36, Prr7, Psd, Psd3, Ptdss1, Ptk2b, Ptn, Ptpn7,
Ptprf, Ptprn, Ptprn2, Ptpro, Ptprr, Ptprt, R3hdm1, Rab15, Rab26, Rab2a, Rab3a, Rab40b, Rab6a, Rab6b, Rabgap1l, Ralyl, Rap1gap, Rap1gap2, Rapgef4, Rapgefl1, Rarb, Rasgrp1, Rasgrp2, Rbfox1, Rbfox2,
Rbp4, Rcan2, Rcn1, Reep1, Rfk, Rgs14, Rgs17, Rgs20, Rgs4, Rgs7, Rgs9, Rhobtb2, Ric8b, Rimbp2, Rims2, Rims3, Ripor1, Rit2, Rnf128, Rnf208, Rnf41, Rnft2, Rock2, Rogdi, Rph3a,
Rragd, Rtn2, Rufy3, Rundc3a, Rundc3b, Runx1t1, Rxrg, Ryr2, Ryr3, Sacs, Sbf1, Scamp1, Scamp5, Scg2, Scg3, Scg5, Scn2a, Scn2b, Scn3a, Scn3b, Scn8a, Sec14l5, Sec23a, Septin11, Septin5,
Serpini1, Sez6l2, Sgsm2, Sh3bp5, Sh3gl2, Shank2, Shc3, Sik3, Sipa1l1, Six3, Slc12a5, Slc1a1, Slc1a4, Slc1a6, Slc23a2, Slc24a3, Slc25a22, Slc25a4, Slc4a3, Slc4a4, Slc6a1, Slc7a8, Slc8a2, Slc9a1, Slc9a6,
Slc9a7, Slit2, Slitrk3, Slitrk5, Slk, Smarcd3, Smpd3, Snap25, Snap91, Snca, Snn, Snph, Snrpn, Sntg1, Snurf, Snx10, Sorbs2, Sorcs3, Sox11, Specc1l, Spock2, Spock3, Sptb, Sptbn2, Srd5a1,
Srm, Ssx2ip, St6galnac5, St8sia3, Stat4, Stk26, Stmn2, Strn4, Stum, Stxbp1, Styk1, Sub1, Sult4a1, Susd4, Sv2a, Sv2b, Sv2c, Syn1, Syn2, Syngr1, Syngr3, Synj1, Syp, Syt1, Syt2,
Syt5, Tac1, Tagln3, Tbc1d16, Tbc1d30, Tbc1d9, Tcaf1, Tcea2, Tenm1, Tesc, Thy1, Tiam1, Tmeff1, Tmem120b, Tmem158, Tmem268, Tmem35a, Tmem45a, Tmem59l, Tmem74b, Tmf1, Tmod1, Tmod2, Tnfrsf21, Tnk2,
Tomm20, Tomm34, Tpbg, Tpd52l1, Trank1, Trim37, Trim9, Tspan13, Tspan7, Tspoap1, Tspyl1, Tspyl2, Tspyl4, Tspyl5, Ttc3, Ttc9, Tubb2a, Tubb2b, Tubb4a, Tubb4b, Tusc3, Ube2m, Ube2n, Ubl3, Ubqln2,
Uchl1, Uchl3, Ugp2, Ulk1, Uros, Usp11, Utrn, Vamp2, Vdac1, Vldlr, Vrk1, Wasf1, Wdr47, Wdr7, Wfdc1, Wif1, Wsb2, Xk, Ykt6, Ypel1, Ywhab, Ywhae, Ywhah, Ywhaz, Zbtb7a,
Zmat3, Zmat4

Study: GSE3790
